CPC006 MCF7 6H-ku-0063794-10.0
Homo sapiens, Enrichr library LINCS L1000 Chem Pert

Set type: genes differentially expressed after treatment with a drug or compound
Resource: https://clue.io/

Up-regulated or higher (92):
ABI2, ABI3BP, ADGRL4, ADSL, AGK, AHCYL2, ALG8, AMDHD2, ANK1, ANKMY1, ANKRD27, APAF1, ARFGEF1, ARHGAP35, ASCL1, ATAD2, BCL7C, BIRC2, BRCA2, CACNA1G, CALD1, CAMK2B, CAPN1, CAPN10, CAV2,
CCKBR, CCND2, CCNF, CCT6A, CCT8L2, CCZ1, CD44, CEBPD, CHD8, CLEC4A, CLIP1, CNTN2, COA1, COPS8, CRELD2, CRYZ, CSNK1A1, CTTN, DBP, DHX38, DPT, DYNC1LI2, DYRK2, EAPP, EBP,
ECD, EI24, ENTREP3, EPOR, ESM1, EXD3, FBXO11, FOXN3, FUBP1, GGCX, GPER1, GREM1, GREM2, GRIK1, GTF2H3, HCCS, HIGD1B, HK1, HTRA2, ICAM2, ITGA7, ITPR1, KIF22, LINC03124, ODR4,
OXA1L, PAGR1, PDE4DIP, PKP3, RAD50, RHOV, SEC63, SMNDC1, SORBS3, SPICE1, SYNE2, TAF1A, TBC1D31, TLCD3A, WSB1, ZNF821, ZNF83

Down-regulated or lower (51):
- CFLAR (CASP8 and FADD like apoptosis regulator)
- BSPRY (B-box and SPRY domain containing)
- ZNF586 (zinc finger protein 586)
- HS3ST1 (heparan sulfate-glucosamine 3-sulfotransferase 1)
- GORASP2 (golgi reassembly stacking protein 2)
- HSPH1 (heat shock protein family H (Hsp110) member 1)
- HSP90AB1 (heat shock protein 90 alpha family class B member 1)
- BZW1 (basic leucine zipper and W2 domains 1)
- EIF3H (eukaryotic translation initiation factor 3 subunit H)
- ATP2B1 (ATPase plasma membrane Ca2+ transporting 1)
- IL1R1 (interleukin 1 receptor type 1)
- CSRP2 (cysteine and glycine rich protein 2)
- URI1 (URI1 prefoldin like chaperone)
- EXOSC5 (exosome component 5)
- ELOC (elongin C)
- ARHGAP25 (Rho GTPase activating protein 25)
- EXT2 (exostosin glycosyltransferase 2)
- CYLD (CYLD lysine 63 deubiquitinase)
- CREBL2 (cAMP responsive element binding protein like 2)
- ICAM3 (intercellular adhesion molecule 3)
- SESN1 (sestrin 1)
- COL18A1 (collagen type XVIII alpha 1 chain)
- PPID (peptidylprolyl isomerase D)
- NIPSNAP2 (nipsnap homolog 2)
- HLA-B (major histocompatibility complex, class I, B)
- HLTF (helicase like transcription factor)
- GRIN2C (glutamate ionotropic receptor NMDA type subunit 2C)
- DNAJB4 (DnaJ heat shock protein family (Hsp40) member B4)
- PNKP (polynucleotide kinase 3'-phosphatase)
- KLHL21 (kelch like family member 21)
- HEBP1 (heme binding protein 1)
- DAG1 (dystroglycan 1)
- GRM2 (glutamate metabotropic receptor 2)
- LAMA3 (laminin subunit alpha 3)
- FNBP1 (formin binding protein 1)
- MELK (maternal embryonic leucine zipper kinase)
- FKBP4 (FKBP prolyl isomerase 4)
- GFRA2 (GDNF family receptor alpha 2)
- DNAJC1 (DnaJ heat shock protein family (Hsp40) member C1)
- CADM4 (cell adhesion molecule 4)
- FAM149A (family with sequence similarity 149 member A)
- HLF (HLF transcription factor, PAR bZIP family member)
- FHL1 (four and a half LIM domains 1)
- DPP6 (dipeptidyl peptidase like 6)
- LPGAT1 (lysophosphatidylglycerol acyltransferase 1)
- BMP1 (bone morphogenetic protein 1)
- GRN (granulin precursor)
- MBNL1 (muscleblind like splicing regulator 1)
- DLGAP1 (DLG associated protein 1)
- ABHD2 (abhydrolase domain containing 2, acylglycerol lipase)
- FANCC (FA complementation group C)
